Organism: Rattus norvegicus
Source: Enrichr library DrugMatrix
Set type: genes differentially expressed in rat or human cells and tissues after a compound
Resource: https://ntp.niehs.nih.gov/drugmatrix/

Up-regulated or higher (299):
Abcb10, Acta2, Acyp1, Adgre5, Adora3, Ahcy, Akr1b1, Alas2, Aldh3a2, Alox15, Anapc5, Anp32e, Anxa1, Apeh, Apoa1, Arf5, Arhgap27, Asns, Atp1b3, Atp5mc3, Atp5pb, Banf1, Bcap31, Bcas2, Bcl2l13,
Bin1, Brd2, Bri3, Btf3, Btg2, Bzw1, C17h6orf62-ps1, C1qc, Ca2, Cacybp, Canx, Ccl5, Ccna2, Ccni, Cd36, Cd40, Cd48, Cd5, Cd53, Cd63, Cd74, Cd8a, Cdc25b, Cdc42, Cdk1,
Cept1, Cert1, Chd4, Chtopl1, Cltc, Col4a1, Comt, Copa, Copb2, Cops4, Cp, Cpeb4, Creg1, Cs, Ctbp1, Ctcf, Ctsc, Ctss, Cxcl10, Cxcl11, Cyb5a, Cycs, Ddx27, Degs1, Dek,
Dennd5a, Dhrs11, Dock8, Dstn, Dusp7, Dynll1, Egln1, Emb, Ets1, Fads1, Fam111a, Farsb, Fcgr3a, Fcna, Fech, Fermt3, Fgl2, Fth1, Gadd45a, Gask1b, Gbp2, Gclm, Gda, Gdi2, Ggh,
Glod5, Golga7, Gspt1, Gypc, H2ax, Hadhb, Hbp1, Hemgn, Hipk1, Hmgb2, Hmox1, Hnrnpa1, Hnrnpf, Hnrnpk, Hprt1, Hsbp1, Hspa5, Hspa8, Htra1, Id3, Idh3g, Ifit1, Il2rg, Impact, Inpp5b,
Ipo7, Irf1, Irf5, Irf7, Itgb2, Kansl2, Kel, Kifc1, Pnp, Kmt2e, Lamp2, Lbr, Lck, Ldha, Lgals3bp, LOC100910973, LOC120101643, LOC120102456, LOC685548, Ltbp4, Lyz2, Maf, Map3k12, Marchf6, Marcksl1,
Mbtps1, Mcm4, Minpp1, Mki67, Mkrn1, Mob1a, Mpc1, Mpst, Mrfap1, Mrpl32, Mrps5, Mxd4, Myh9, Myo1g, Ncoa1, Ndufb11, Nedd4, Cbfb, Nlgn2, Notch2, Npm1, Nptxr, Npy, Nudt21, Nup153,
Nup88, Nxt1, P4hb, Pabir1, Parp14, Pcbp1, Pcna, Pdia4, Pfdn5, Pgk1, Pias1, Picalm, Pilrb2l2, Plac8, Plrg1, Pnrc1, Pnrc2, Ppif, Ppm1a, Ppm1b, Ppp1cb, Ppp1cc, Ppp2r1b, Prc1, Prdx1,
Prdx2, Prkar2a, Prps1, Prr14l, Psma1, Psma2, Psma6, Psmb10, Psmb7, Psmc5, Ptn, Ptpn7, Ptprc, Ptpro, Rab11b, Rab3ip, Rack1, Rad23b, Rassf5, Rb1, Rbm3, Resf1, RGD1561181, Rheb, Rhoa,
Rnf10, Rnf114, Rnf5, Rnh1, Rpl10, Rpl10a, Rpl12, Rpl23, Rpl6, Rps19, Rps20, Rraga, Rsad2, RT1-Da, Samd9, Sash3, Sdcbp, Sec11a, Sec22b, Selenop, Septin1, Serp1, Serpinb9, Sf3b3, Shisa5,
Slc16a1, Slc25a3, Slc38a2, Slc3a2, Slc40a1, Slpi, Sltm, Smim14, Snw1, Snx3, Spcs3, Srd5a3, Srgn, Srm, Srsf11, Srsf5, Stat1, Stmp1, Stradb, Tacr1, Taldo1, Tarbp2, Tcp1, Tfdp1, Tfrc,
Tgfbr1, Thada, Timm23, Tln1, Tmed2, Tmt1a, Tpm4, Tram1, Ttyh3, Tuba1b, Tubb4b, Tubb5, Txn1, Ube2b, Ubqln1, Ucp2, Urah, Usp38, Vcam1, Vps29, Wbp2, Wipf1, Ywhah, Zmynd8

Down-regulated or lower (301):
Abhd8, Abi3bp, Acadl, Actl6a, Add3, Adsl, Aif1, Akap17a, Akap8, Akr1a1, Alad, Amfr, Anapc2, Ap1s2, Ap2m1, Arhgap4, Arhgap45, Arhgdib, Arl2bp, Arl5c, Arl6ip5, Armc8, Asic3, Atg12, Atp5f1a,
Atp5f1c, Atp5mc1, Atp6v0b, B3GNT1, Bach1, Blk, Bnip3l, Bpgm, Brk1, C1h9orf40, C1qa, C1qb, Calm2, Capg, Cavin3, Ccl6, Ccng1, Cd37, Cd3d, Cdc50a, Cdh1, Cdipt, Cdv3l1, Cela1, Cfl1,
Cib1, Cisd1, Clec4a3, Clk4, Clps, Clta, Cnn2, Cnot10, Cnp, Col6a3, Coro1b, Cotl1, Cpa1, Cr1l, Cxcl12, Cyb561a3, Dapk1, Ddx24, Ddx6, Dennd4b, Dhrs1, Dhx38, Diaph1, Dnase1l3, Dnmt1,
Dnpep, Dusp2, Dyrk2, Ece1, Eef1b2, Eef1g, Eef2, Eif2s1, Eif3h, Eif5, ELA2, Eln, Emc10, Etf1, Ewsr1, Fam120a, Fbxw5, Fcgrt, Fcmr, Flna, Foxa3, Fyttd1, Galnt2, Gbe1, Ghdc,
Gle1, Glul, Gmfg, Gpnmb, Gpr21, H2az2, Hexa, Hmbs, Hmga2, Hmgb1, Hmgn1, Hnrnpm, Ibsp, Id2, Ifngr1, Ikzf5, Il18, Inhbe, Ip6k1, Irak1, Irf2bpl, Isca1, Itpa, Jmjd1c, Kcna2,
Kdm5b, Khk, Klf6, Kmt2b, Laptm5, Lig1, Limd2, Lmbrd1, Lrp6, Lsm14a, Lsm5, Luc7l2, Lyl1, Macroh2a1, Marcks, Marf1, Med1, Memo1, Mgp, Mier1, Mif, Mmp14, Mpp1, Mrpl9, Mrps35,
Msl2, Mta2, Mtarc2, Nap1l1, Nap1l4, Ndufa3, Ndufb8, Ndufv2, Nme2, Nop53, Npc2, Nsun2, Nudt16l1, Pacc1, Pck2, Pcolce, Pdcd2, Pecr, Pgam1, Pgap6, Pklr, Pla2g1b, Pmvk, Pom121, Popdc2,
Ppp4r3a, Prg2, Prph, Prr13, Psma5, Psmb3, Psmb4, Psmc2, Psmc4, Psmd13, Psmd2, Psme2, Psme4, Ptp4a3, Ptpn6, Pts, Qki, Raly, Rbis, Rbm10, Rbm39, Rbm8a, Rbp1, Rcor1, Rfc1,
RGD1563521, Rilpl2, Rnasel, Rnaset2, Rpia, Rpl21, Rpl29, Rpl32, Rpl35a, Rpl39, Rps10, Rps15, Rps17, Rps3a, Rps5, Rps6, Rps7-ps20, Rps8, Rpsa, Rrp7a, Rsrc2, RT1-DMb, S100a16, S100a4, Sae1,
Sars1, Scn4a, Sdhb, Secisbp2l, Selenoh, Selenow, Septin9, Serbp1, Serpini2, Sert1, Sf3b2, Sh3bgrl3, Sike1, Smad5, Smap2, Snrnp27, Son, Sparc, Spon2, Spop, Sptlc1, Srrm2, Srsf3, Ss18, Stat3,
Stk10, Stmn1, Sub1, Sumo3, Swi5, Sycn, Sypl1, Tagln2, Tcof1, Tcp11l2, Tle5, Tmed7, Tmed9, Tmem134, Tmem256, Tmem263, Tmem50a, Tmod1, Tnf, Tnpo3, Tollip, Tprg1l, Trim27, Trpm7, Tsc22d4,
Tyrobp, Uba2, Ube2j2, Ubl3, Uqcrh, Use1, Vamp5, Vim, Vps51, Vps72, Vsir, Wdr1, Wdr83os, Xpc, Ybx1, Ybx3, Ythdf1, Zc3h15-ps3, Zdhhc16, Zeb1, Zfand6, Zfp219, Zfp260, Zfp36l1, Zfp469,
Zfx

Set: Cytarabine-23 mg/kg in Saline-Rat-Spleen-3d
